Organism: Homo sapiens
Source: Enrichr library LINCS L1000 Chem Pert Consensus Sigs
Set type: genes differentially expressed after treatment with a drug or compound
Resource: https://maayanlab.cloud/sigcom-lincs/#/Download

Up-regulated or higher (246):
AAMDC ABL1 ADAM12 ADAM28 ADAMDEC1 AIM2 AKR1B10 AKR7A2 ALPK3 ANXA4 ANXA6 ARMCX6 ASAP2 BPIFA1 BSG BTBD2 C3 CA12 CALB2 CALR CAMK2N1 CAMKK2 CAPG CASP2 CCL19
CD19 CD96 CDK14 CDK2AP2 CEACAM7 CGA CHMP2A CLNS1A CLU COL5A1 COL5A3 COL6A1 COL6A2 CORO1A CRABP2 CREB3L1 CSF2RB CSRP2 CST7 CTSK CXCL1 CXCL13 CXCL2 CXCL5 CXCL8
CYB561 CYBA CYTIP CYTL1 DCPS DCSTAMP DUOX2 DYNC1LI2 ECI1 EDEM3 EDF1 EEF2 EHD2 EHF ELAVL1 ENC1 ENTPD1 EVI2A F12 FABP4 FABP5 FADD FBN2 FIBP FKBP11
FNDC3B GALNT14 GALNT7 GC GGCT GINS2 GNA11 GNAS GOLM1 GOLPH3L GPR171 GPR18 GREM1 GRWD1 GSTK1 GTF2I GTPBP8 GUCY1A1 GYPC HAS2 HIPK2 HLA-DRB1 HMG20B HOXC10 HSPB6
ICA1 IFNG ITPKB JCHAIN KCNJ15 KIF3B KLHDC2 KRT13 LAMC1 LASP1 LCN2 LGALS4 LMAN1 LRRC17 LSM4 LSM7 LXN LYPLA1 MAGEA1 MAGEA12 MAGEA3 MAGEA6 MAMLD1 MAP7 MBP
MEX3D MFAP2 MFSD12 MGAM MGST3 MLPH MMP11 MPHOSPH6 MPST MRPL24 MRPS16 MS4A1 MTA1 MUC5B MXRA5 NCF4 NDUFB2 NES NNMT NOTCH2NLA NQO1 NQO2 NREP NTS NVL
OLFML2A PARVB PCLAF PCNA PDLIM1 PFN2 PITPNC1 PKP4 PLS3 PLTP PLXNC1 PMF1 POGK POLR1D POMZP3 PPDPF PROM1 PRPS1 PRR5 PRR7 PRRC2B PSMB3 PSMB4 PSRC1 PTTG1
PYCARD RAB1B RAB27A RBL2 RBX1 REX1BD RGS3 RHOBTB1 RPA3 RPL10 RPL36 RRBP1 S100A11 S100A7 S100A8 S100A9 SCAND1 SCARB2 SCD5 SCGB2A2 SEL1L3 SELENOP SERPINB6 SETBP1 SLC2A4RG
SLC2A5 SLC35F2 SLC39A6 SLC4A7 SLC75A1 SPINK1 SPON2 SPRR3 STAP1 STUB1 STX8 TBC1D1 TBC1D16 TBCB TCF7L1 TDO2 TFF1 TFF3 TGFB3 TGIF1 TLE5 TM4SF4 TMEM260 TRAPPC6A TSKU
TSPO TXNDC9 TXNIP UAP1 UBE2S UBE3C UPK1B VIM VPS28 VPS72 VWF WASHC5 WIPF1 WIPI1 WSB1 ZBTB38 ZNF253 ZNF264 ZNF43 ZNF586 ZNF93

Down-regulated or lower (244):
SYBU, BAD, SULT1A1, CD1E, DNAJA3, AQP3, AHR, QKI, NEK7, HSD11B1, SORL1, FAM171A1, MBNL1, NR2F1, MT1F, MFAP3L, TM4SF1, AOC3, IGFBP5, COCH, PUF60, ITM2C, ATXN7L3B, FABP7, ADIRF,
FCHSD2, NUP107, MARCO, SLC38A1, TMEM45A, THOC2, DHCR24, ID4, EGR3, HAL, PKP2, PELI1, PELI2, LGR5, OPLAH, PTP4A2, CDKN1A, SLCO3A1, BST2, MT1G, STAR, LEF1, MT1HL1, MEIS2, ELOVL4,
HS2ST1, CPM, NPTX2, ALCAM, CLDN1, STC2, RNASET2, CPE, LRIF1, ALDH2, AVPI1, PRPF4, GPC3, TSPAN7, SIRT3, GPM6B, CYP39A1, PID1, HERPUD1, EIF1B, P3H2, ALDH1A2, IRS2, FRZB, SERINC1,
HAPLN1, SFRP1, GNPTAB, PAN2, CSTA, LAMP3, HLA-DQA1, DLK1, DCN, EBNA1BP2, HSPA4L, C1S, GLIPR1, FGF13, KIF5C, PLA2G2A, CERK, EIF5A, OSBPL8, PTGES, SORBS1, MTF2, WBP11, CXCL12, MOAP1,
SCN3A, BAG3, THBD, AEBP1, TMBIM6, DNAJC6, CD93, SLC25A46, MT1M, C7, FCGR2A, DKK3, HSPA6, CD200, SERPINA5, STMN2, KRT15, MSMO1, CDS1, SLC38A2, SLC31A1, FLG, SERINC5, TGFBR3, CCN1,
LGALS3, DSE, PEG3, EPS8, UBQLN2, APOD, COL14A1, NR2F2, CDH2, COBLL1, DMD, DACH1, GPM6A, FILIP1L, ATP1B3, PARM1, FBXW7, EPB41L2, STIMATE, CST3, PENK, ACVR1B, DNTT, SLC35E3, RNF43,
GDF15, PDGFC, SPAG1, PLLP, MPPED2, AOPEP, GREB1, CRYBG1, MAP2K1, EPHX2, RTN1, ASRGL1, CCN3, MAOB, ATP6V0B, MAFB, TBPL1, FKBP1B, F13A1, PSAP, LAMP5, TLE4, TFPI, LRRFIP1, LIMK2,
POF1B, ERGIC2, GLS2, MT1H, CSGALNACT1, ALDH5A1, GSPT2, CCN2, PLSCR1, TGFBI, DPYSL2, MSLN, COMP, TIAM1, RIMS3, DDX10, SC5D, TSPYL5, TSPAN8, CA2, HMOX1, PATJ, DRAM1, PRKAR2B, PALMD,
FBXO21, ARHGAP29, USP6NL, PRSS8, CORO1C, CHN2, ELOVL5, CADM1, RBP4, NR3C1, SLC43A3, WASHC4, ZFPM2, FBXO2, NEDD9, PRSS3, GAS2, GNAI1, ITGBL1, TCEAL2, NEFH, RORA, FAXDC2, SNX10, WDR47,
NCAM1, SNAPC1, XK, CPVL, KYNU, PRELP, DDIT4, DST, SERPINE2, MMP7, RBM47, ZNF281, PLCB1, ABCA8, GATM, ID3, PER2, SGMS1, NPTN

Set: Enilconazole
